# A-Vietnam-1203_CIP048_RG4-2004(H5N1)NS1trunc_18Hour_None_GSE43204

Organism: Homo sapiens
Source: Harmonizome dataset GEO Signatures of Differentially Expressed Genes for Viral Infections
Set type: virus perturbation
Association: gene-virus associations by differential expression of gene following viral infection
Measurement: gene expression by microarray

Increased expression (300):
KLHDC7B, RRAD, TNF, OTP, CXCL10, C1S, CD83, TIFA, BTN2A2, PPIF, ZNF597, CCL5, CCL3, RFPL1, MSMB, SOD2, FZD4, FRZB, C17orf78, AFMID, LOC440934, IL12A, PLEKHO2, HARS2, SAMD15,
APOBEC3G, CSAG2, RASL11B, NKX3-2, PLD6, ACE2, NPTX1, TEX14, KTI12, KALRN, PTGS1, ZC3HAV1, MX1, STARD5, IFIT2, IFI27, SPSB1, PNLDC1, LAT, LUC7L, HEYL, ZNF441, TTC9B, ING1, BST2,
SRD5A3-AS1, ZFAND2A, CARD16, TNFSF13B, KCTD8, RIMKLB, GPATCH3, RAD1, EXOG, WDR47, CDY2A, CDYL2, SMG8, LRFN3, ZBTB9, PLB1, MAFB, TMEM74, TP53RK, NUAK2, IFFO1, RPP14, TNFAIP2, CDC42EP3, ABCC9,
PCDH7, IL20RB, PTGER4, CRISPLD2, MXD1, MAP3K21, C6orf141, OTUD1, NOS2, USP30-AS1, BCL2L14, ZNF425, ST7-AS1, VDR, MLKL, GBX2, ZNF547, NOP9, CDH4, CCDC80, SAMD4A, MFSD2A, FBXO34, NR4A2, UBOX5,
FAS, DNAJA4, NT5C1B, PLEKHG5, SERPINC1, FGR, DDX60L, CA3, GOSR2, TBC1D20, FAP, ZNF275, MAP4K4, OLR1, XBP1, ARL4A, KCTD15, SYNE3, SAP30BP, RRN3P1, NR4A3, LHFPL3-AS2, SALL1, ZNF641, TP63,
CXCL11, TAC3, CDC25A, GNRH1, LYN, HMCN1, C19orf12, WDR43, NCR3, HLX, RPL37, S1PR3, ZNF704, DYDC1, ZFP2, HPDL, WNT8A, IL11, JAM2, HBEGF, ZNF707, LOC100133131, EP300, ICAM5, DIO3,
FLJ13224, TRIB2, EOMES, PDGFA, R3HCC1L, DNMBP, HCG26, EPHA4, EPHA7, FGF18, LOC401317, TGFB3, PARP9, VEGFC, RSAD2, POM121, ZNF697, CHRNA7, CHRDL1, CENPV, PRDM1, LEF1, SLC17A8, SPRY4, RGS16,
ADAMTS1, KLHL28, PID1, GUSBP15, GOLGA7, CARD17P, CRYBB2, ABTB2, KRTDAP, PLEKHA4, MEIS2, H3C3, MAK, RNF122, FAM226A, PDE4B, BTG2, SNAI1, DPF1, UBASH3A, PHLDA2, INTS6L, MATN4, PAG1, ARRDC2,
LHX6, CHST2, NOCT, CD274, NCALD, TUBD1, N4BP3, HSPA6, SLC16A6, APOL6, USP18, RMND5A, STON1-GTF2A1L, PLXNA2, SLC1A3, PRDM2, TSLIG2, GNGT1, FAM53C, CLEC3B, CIDEC, IL7R, XAF1, CISH, BATF2,
HERC5, KLHL18, ZNF35, TRA2B, FOS, TRAF6, ANGPTL4, DNASE2B, AFTPH, ABCB1, CSAG1, HELQ, HBA2, VCAM1, NRG2, C12orf57, DCLRE1C, RNF8, PTGER2, STAG3, LOXL3, GBP5, KBTBD6, CCNO, CXCL2,
GBP4, SEMA3D, KCNG3, RHCG, SOCS7, KCNJ2, IFI44L, DDIT3, CEBPA, SLC22A1, ZNF134, FABP2, SSTR2, EPHB3, SLC5A1, KHDC1, SLC15A3, DIPK2A, RNF152, SDC4, APOBEC3A, GBP7, DDX25, GPRASP1, ALKBH2,
ZEB2, ZKSCAN2, CH25H, CCK, L3MBTL2, BCAR1, BCL11B, RSPRY1, ZNF136, PRSS35, FABP5, DEPP1, RNF38, OCA2, CNOT4, SLC46A2, CCDC42, MARCHF3, KRT6B, LOC285074, SLC41A1, FAM86B2, MAST4, ARL4D, FAM90A1

Decreased expression (300):
FAM20B, AFAP1L1, GEMIN6, LOC100133315, SYN3, TRIO, ARHGEF9, KRIT1, GALNT5, RAB11FIP4, ERRFI1, PPOX, BRCA1, FAM114A1, HSP90B1, PSMD1, OXCT1, PITPNA, NTRK2, HEATR1, LDAH, SKIC8, DENND3, TALDO1, HGSNAT,
PMEPA1, SNUPN, CACNG2, ENO1-AS1, PSG8, HLA-DOA, KCNJ14, STK33, KCTD1, FARP1, SLC16A7, MTHFD1, FGD3, PAIP2B, SPACA9, MMAB, ABCB6, DDX53, TPM1, LEPROT, MPI, DIO2, ATP9B, ARMC9, BPHL,
ATXN2, TMLHE, TMCC1, NID1, KRTAP1-1, NRCAM, TFDP2, OSBPL3, MIR210HG, TTC7A, FN3KRP, TF, SYTL3, RAD50, UBAC2-AS1, COG2, TBL1XR1, TMPRSS5, DCBLD1, CFTR, STEAP4, PCSK9, HMGA2, FRAS1, COPS5,
LRRC31, FLJ12825, MYO5B, GPD1L, INTS4, OR7E14P, MEDAG, SORL1, IFT43, TRMT10A, SIRPB2, CTDSPL, KLF15, FLNB, TTC9, CDH6, ARFGEF3, LDHD, CCDC102B, VTI1A, SLC25A27, PTGR3, FBXO36, CMTM4, SOAT1,
ATG7, CSGALNACT1, SFXN2, CSPG4, ACAP1, AP2A2, GYG2, IGF1R, COPZ1, HIP1, LRPPRC, SERPINA9, KLRG1, NRBP2, DHX15, ESRP1, RAB11A, LOC100509780, CELF4, MAP1B, MBTPS1, LANCL3, MALL, CCDC9B, LOC401320,
EDA, SLC16A12, COX15, AIFM1, RNF150, NOTCH4, URB1, UROD, ALDH1L2, PGCKA1, ERP27, MELTF, LOC158863, PLCH1, WDFY3-AS2, STARD13, DPYD, SOSTDC1, LPCAT2, PLOD2, MAP3K6, STAB1, LAD1, TRNP1, CTDSP2,
ATP11A, TMPRSS13, CUX1, SEC14L1, SLC46A3, ST6GALNAC1, PRKAR2A, PPP4C, CRYBG2, DPY19L2, RAD51B, RPH3AL, KLHL23, LOC100505985, GPM6B, DDOST, HADHB, LRMDA, GDF3, LOC100130691, DHTKD1, ADGRF3, SLC39A11, IFT70A, RNFT2,
TMEM63A, NUDT7, PRSS16, CENPI, CEP41, IQGAP2, LOC641746, COMP, PSME3IP1, RSAD1, CDPF1, SETD7, HNRNPD, ARVCF, SNX24, MTG1, PITX2, GSTA4, TMEM132B, PAICS, RHBDF2, APMAP, KLF8, EFHC1, CAMK1D,
FBXL4, PFN3, C15orf62, SUMF1, SUN1, ATG10, CYB561D2, BTN3A2, CRYBB1, ADGRG6, GNE, PIK3CD, DYNC1I2, CTSZ, KIF13B, PDE1C, ZNF804B, C1QA, CALB2, ARB2A, MEGF6, MR1, TSTD1, RHBDD1, SLC25A16,
LOC100128035, ANXA2P1, FANCI, RTL8C, FBLN7, HLA-DQB1, BSPRY, SECISBP2, PADI2, IRAK1, EFNA5, WWC3, NTNG1, ADRA1B, CPSF4, LAMB1, VANGL1, PCYOX1, PCYT1B, SDC1, SERPINA4, ABCC3, FAM13A-AS1, KCNMA1, RALGAPA2,
ZSWIM7, SSBP2, GAB2, LOC642852, PARP4, NMNAT3, LINC02961, CCDC40, PCM1, LRRC20, RTL6, MAPT, DLGAP1-AS2, SCN9A, ATIC, TLN2, P2RX5, C1QTNF3, CDR2, TNC, COL18A1, ITGB3, VPS13A, MFNG, ALPK1,
CGN, CCNL2, TANC2, GLYATL1, TLR5, NDUFAF8, SCIN, HIRIP3, HYAL1, DHRSX, PRC1, NFIB, SH3TC2, ANKH, INPP5K, MZT2B, PTPRF, DPY19L1, CYB5D2, ACO1, NUCKS1, CNTNAP3, AP3B1, ADGRF1, CYP2C18

Study: GSE43204
Link: http://www.ncbi.nlm.nih.gov/geo/query/acc.cgi?acc=GSE43204
